Organism: Homo sapiens
Source: Enrichr library RNAseq Automatic GEO Signatures Human
Set type: genes differentially expressed between conditions of a GEO RNA-seq study

Up-regulated or higher (250):
IFI44L, DYNLT3, SPNS2, ANPEP, PARP9, SLC17A5, CPNE8, LMLN, ENPP2, GVINP1, TNIP3, PTER, CAMK2D, BLOC1S6, ATP6V1D, SDC4, CTSS, IL1A, ABCA9, IFI6, LIPA, P2RX4, CSF1, PRNP, HSD17B2,
SLC6A4, ADAMTS9, OAF, ZC3H12A, APOL6, APOL1, DNER, DUSP3, FABP5, BTN3A1, RESF1, ABLIM3, HEXA, SIPA1L2, IL1R1, C1S, IFIH1, UBE2L6, CASP4, EMCN, DYNLT5, GREB1, FAM167B, CCL2, MSANTD3-TMEFF1,
GDF5, TVP23B, TRIM24, ZNF385D, TNFRSF6B, STC2, MCFD2, ARID3A, LONRF3, CXCL6, MAN1A1, DDO, SLC1A1, NFKBIZ, GBA1, TBC1D2, CMBL, SQSTM1, PTGR1, CDC42EP5, LCN2, ADAMTS18, EDNRB, ESR2, RGS17,
NRIP1, KCTD12, DDIT4L, CYSTM1, SOCS1, OSMR, CXCL5, CEP112, FAS, CCNG1, RIPOR3, LEPR, TXNIP, TNIP1, RHOQ, TMTC2, RTP4, PLSCR1, SQOR, MYCBPAP, ABCA8, GPX7, RALGAPA2, ARMCX1, ACP5,
RAB27A, INPP4B, NT5E, POU2F2, SLC25A13, CASP1, SDC1, JAK1, CEACAM1, HNMT, CXCL2, HLA-A, TNFSF15, CTSK, RRAGC, PLEKHB2, LARGE1, IL6R, BIRC3, ATP6V1B2, SH3BP5, YAE1, BTBD8, ACTA2, STAT3,
FAM107A, MME, TAP1, ATP1B1, BTN3A2, IRAK3, ERVFRD-1, GALNT11, LAPTM5, PLEKHO2, TRIB1, ASAH1, OSTM1, FAM241A, IFIT1, NRCAM, MCHR1, PLEKHG1, CEMIP2, HSPH1, CDC42EP3, CSF3, RELN, CEBPD, PERP,
CASP8, PSMB8, MX1, MAN1C1, ZNF558, SOD2, PHYH, SLC9A7P1, SELE, LACTB, STMN3, ITGA1, NID2, SLC11A2, GGACT, CFB, QPCT, HEXB, ACER2, OAS3, CYP1A1, RSAD2, TSHZ1, ZC3H12C, PAPLN,
CSMD1, KBTBD11, SGPP1, ADPRH, ALDH3A1, FABP5P7, SLITRK4, ICAM1, CXCL3, EDEM3, ANGPT2, DPP4, ARL4C, LGALS9, BACE2, M6PR, IFIT2, CSF2, ANKEF1, LACC1, SDCBP, CAB39, NDN, TFRC, NEDD4L,
NFKBIA, ETS2, NUDT16L2P, ZNF267, NUPR1, TLL1, TNFAIP3, CXCL8, TGFBR2, HTATIP2, AC000041.8, IGF2R, VPS26A, CPQ, CH507-9B2.1, CD164, COLEC12, KIF19, DIPK2B, UPP1, ITGA11, OAS1, FAP, TIFA, CLEC1A,
HTR2B, RNF141, AKIRIN1, GNA14, ARRDC4, ATP6V0A1, HDAC9, TMED5, CXCL1, CTSO, RRM2B, WIPF1, IL6, RASSF8, PDIA5, SERPINE2, TNFRSF14, KAZN, OGFRL1, GBP2, C1RL, NAMPT, ACSL5, CD109, CXCL16

Down-regulated or lower (250):
LYL1, MARVELD2, SULF1, ERF, TMED2, UHRF1, RP11-598P20.3, ARHGAP18, CLIC3, GFOD1, MOAP1, TGFB1, CRIP2, FAM120AOS, C12orf57, SNRNP27, SRSF8, KIF18A, RNF11, SAPCD2, MT-ATP6, DKK2, MYBL2, SMAD6, SLC25A34,
EFNB2, NRARP, FOXM1, ITGB4, SULT1E1, TMPO, CDC42EP1, PPP1R14A, MXD3, IGFBP1, HEY2, CAPN5, PLS1, ELMOD1, FOXC2, TONSL, HJURP, HTR1B, MMP28, MT-ND2, URM1, SUCO, GBGT1, ELK3, RNASE1,
CPNE5, SSBP3, NCAPH, RNF144B, CALHM2, TRIM5, ITGA4, RGCC, CCDC50, UBASH3B, KIFC1, MEST, MGP, SEC63, RACGAP1, MT-ND1, GATA2, STX1A, HHIP, GBX2, SERPINB9, DHRS3, HIP1R, POLR2G, TACC3,
DOK4, FBLN5, PDE3A, FBXO32, UBE2S, GEMIN2, PHTF2, WDR62, TOMM5, KIF18B, GJA4, SERTAD4, IRF6, GAS2L1, KLHL4, LDLRAD2, GLO1, NFATC4, AXL, PRRT2, PCDH7, TMEM156, POSTN, MCU, ARHGEF15,
SYT11, SPAAR, KIF15, CCNYL1, NT5DC2, ENG, SAMD1, SULT1A1, CIT, TNS2, MT-CO3, MRPL57, HK2, BTBD19, KIF20A, GJA5, TUBA1C, C19orf33, TMEM88, NCAPH2, UBE2V1, KHSRP, CAPZA2, DEPDC1, KLHL13,
LDAF1, PIMREG, INHBA, PLEKHA7, PHF19, MAP3K12, SPEG, SPC24, MSMO1, PRR11, TROAP, RYBP, ADCY4, NIPAL3, BMP4, TNFRSF25, PKN2, TOX, POLE, GINS2, XRCC3, TMEM82, TAF9B, MT-ND4, PHLDB1,
ANKRD18A, ATAD2, C12orf75, SH3BP1, LMNB2, RAPGEF3, PLK1, ACE, NUDT4, CCBE1, ARL4A, TCF19, PDGFRL, TUBB3, CDCA4, HERC2P2, LTBP4, PNPO, LRRC17, SAT1, IGFBP3, ANKRD35, C14orf119, TK1, VDAC2,
JADE1, CLSPN, MT-CO2, FLOT1, MTND2P28, POLR2D, S1PR3, GNB4, TSPAN3, MT-ND5, MTA1, SLC29A1, YJU2B, SLC35F2, MT-CO1, SLC16A5, ARHGAP33, FST, CLMP, SH3BP4, ANLN, KIF11, BCAR1, MAGED4B, PLCD3,
GAMT, TIMP1, S100A16, HOPX, SUMF2, CHST3, SACK1D, CTD-2116N17.1, CHTF18, GLYAT, GRWD1, MAPRE2, NUDT19, CLCN4, NRAS, TUBB4B, PTS, EML1, KDM2B, HSDL1, GPRC5A, MT-ND6, SERPIND1, CKAP2, PPFIBP2,
FADS2, CDKN3, NOS3, RANGAP1, SOX13, CTBP2, CPT1C, UBE2D4, RNF41, PKMYT1, PER1, IQGAP3, CDH24, RPS15A, NEXN, SEMA3G, SDK1, MT-CYB, LTBP3, ADA, SLC16A3, ATP2A2, MGARP, BCR, BEX4

Gene list: Genome-Wide Nedd9-Regulated Genes Using GSE113659 2
Study: GSE113659
